# CPC015 A549 24H-donepezil hydrochloride-10.0

Organism: Homo sapiens
Source: Enrichr library LINCS L1000 Chem Pert
Set type: genes differentially expressed after treatment with a drug or compound
Resource: https://clue.io/

Up-regulated or higher (113):
- ABHD2 (abhydrolase domain containing 2, acylglycerol lipase)
- ABI2 (abl interactor 2)
- ACO2 (aconitase 2)
- ADAP1 (ArfGAP with dual PH domains 1)
- ADH5 (alcohol dehydrogenase 5 (class III), chi polypeptide)
- ADRA1A (adrenoceptor alpha 1A)
- AKAP13 (A-kinase anchoring protein 13)
- AMZ2 (archaelysin family metallopeptidase 2)
- ANP32A (acidic nuclear phosphoprotein 32 family member A)
- ANXA11 (annexin A11)
- AOX1 (aldehyde oxidase 1)
- AP1M2 (adaptor related protein complex 1 subunit mu 2)
- APEH (acylaminoacyl-peptide hydrolase)
- APOBEC3A (apolipoprotein B mRNA editing enzyme catalytic subunit 3A)
- APOE (apolipoprotein E)
- AR (androgen receptor)
- ARFIP1 (ARF interacting protein 1)
- ARHGAP12 (Rho GTPase activating protein 12)
- ARID5B (AT-rich interaction domain 5B)
- ARPC2 (actin related protein 2/3 complex subunit 2)
- ASB4 (ankyrin repeat and SOCS box containing 4)
- ATF7IP (activating transcription factor 7 interacting protein)
- ATG9A (autophagy related 9A)
- ATN1 (atrophin 1)
- ATP6AP2 (ATPase H+ transporting accessory protein 2)
- ATP6V0E1 (ATPase H+ transporting V0 subunit e1)
- BNIP3L (BCL2 interacting protein 3 like)
- BTF3P11 (basic transcription factor 3 pseudogene 11)
- BUB1 (BUB1 mitotic checkpoint serine/threonine kinase)
- C11orf58 (chromosome 11 open reading frame 58)
- C11orf71 (chromosome 11 open reading frame 71)
- CASP6 (caspase 6)
- CCDC144A (coiled-coil domain containing 144A)
- CCDC25 (coiled-coil domain containing 25)
- CCHCR1 (coiled-coil alpha-helical rod protein 1)
- CCKBR (cholecystokinin B receptor)
- CCL18 (C-C motif chemokine ligand 18)
- CD33 (CD33 molecule)
- CD58 (CD58 molecule)
- CD6 (CD6 molecule)
- CDK13 (cyclin dependent kinase 13)
- CDS2 (CDP-diacylglycerol synthase 2)
- CHCHD7 (coiled-coil-helix-coiled-coil-helix domain containing 7)
- CLDN18 (claudin 18)
- CREB3L1 (cAMP responsive element binding protein 3 like 1)
- CREBBP (CREB binding lysine acetyltransferase)
- CRISP1 (cysteine rich secretory protein 1)
- CYP1A2 (cytochrome P450 family 1 subfamily A member 2)
- DCAF6 (DDB1 and CUL4 associated factor 6)
- DDX52 (DExD-box helicase 52)
- DHRS12 (dehydrogenase/reductase 12)
- DPH2 (diphthamide biosynthesis 2)
- EDA (ectodysplasin A)
- EHD1 (EH domain containing 1)
- EIF1AX (eukaryotic translation initiation factor 1A X-linked)
- EPHB2 (EPH receptor B2)
- ERAP1 (endoplasmic reticulum aminopeptidase 1)
- ESR1 (estrogen receptor 1)
- FAM174B (family with sequence similarity 174 member B)
- FBXO24 (F-box protein 24)
- FLT1 (fms related receptor tyrosine kinase 1)
- FOSL1 (FOS like 1, AP-1 transcription factor subunit)
- FOXF1 (forkhead box F1)
- FRZB (frizzled related protein)
- GAPDH (glyceraldehyde-3-phosphate dehydrogenase)
- GAR1 (GAR1 ribonucleoprotein)
- GINS2 (GINS complex subunit 2)
- GLRX5 (glutaredoxin 5)
- GNAI3 (G protein subunit alpha i3)
- GNAT1 (G protein subunit alpha transducin 1)
- GPR88 (G protein-coupled receptor 88)
- GTF2H2B (general transcription factor IIH subunit 2B (pseudogene))
- GUCY1B1 (guanylate cyclase 1 soluble subunit beta 1)
- GUCY1B2 (guanylate cyclase 1 soluble subunit beta 2 (pseudogene))
- HLA-F-AS1 (HLA-F antisense RNA 1)
- HNRNPH2 (heterogeneous nuclear ribonucleoprotein H2)
- HNRNPL (heterogeneous nuclear ribonucleoprotein L)
- IGSF3 (immunoglobulin superfamily member 3)
- IL16 (interleukin 16)
- IL21R (interleukin 21 receptor)
- INTS1 (integrator complex subunit 1)
- INTS3 (integrator complex subunit 3)
- ITGA5 (integrin subunit alpha 5)
- KAZN (kazrin, periplakin interacting protein)
- LDB1 (LIM domain binding 1)
- LGI1 (leucine rich glioma inactivated 1)
- LOC100499177
- MACF1 (microtubule actin crosslinking factor 1)
- MIR9-1HG (MIR9-1 host gene)
- MTF2 (metal response element binding transcription factor 2)
- NOL3 (nucleolar protein 3)
- NPRL2 (NPR2 like, GATOR1 complex subunit)
- OAT (ornithine aminotransferase)
- PKP3 (plakophilin 3)
- PLS1 (plastin 1)
- PMS2P3 (PMS1 homolog 2, mismatch repair system component pseudogene 3)
- PPP1R17 (protein phosphatase 1 regulatory subunit 17)
- PRCP (prolylcarboxypeptidase)
- RASGRF1 (Ras protein specific guanine nucleotide releasing factor 1)
- SLC5A6 (solute carrier family 5 member 6)
- SMAD3 (SMAD family member 3)
- SORBS3 (sorbin and SH3 domain containing 3)
- TATDN2 (TatD DNase domain containing 2)
- TIPARP (TCDD inducible poly(ADP-ribose) polymerase)
- TRIM13 (tripartite motif containing 13)
- URI1 (URI1 prefoldin like chaperone)
- USP14 (ubiquitin specific peptidase 14)
- WNT7A (Wnt family member 7A)
- WSB2 (WD repeat and SOCS box containing 2)
- ZNF451 (zinc finger protein 451)
- ZNF813 (zinc finger protein 813)
- ZNF814 (zinc finger protein 814)
- ZNF816 (zinc finger protein 816)

Down-regulated or lower (71):
- ACSF2 (acyl-CoA synthetase family member 2)
- ADAM23 (ADAM metallopeptidase domain 23)
- ADGRE3 (adhesion G protein-coupled receptor E3)
- AKT1 (AKT serine/threonine kinase 1)
- ALG12 (ALG12 alpha-1,6-mannosyltransferase)
- ANKRA2 (ankyrin repeat family A member 2)
- APAF1 (apoptotic peptidase activating factor 1)
- APOOL (apolipoprotein O like)
- ARHGAP35 (Rho GTPase activating protein 35)
- ASS1 (argininosuccinate synthase 1)
- ATP2A3 (ATPase sarcoplasmic/endoplasmic reticulum Ca2+ transporting 3)
- AXIN1 (axin 1)
- BBX (BBX high mobility group box domain containing)
- C6orf62 (chromosome 6 open reading frame 62)
- CALY (calcyon neuron specific vesicular protein)
- CAMK2G (calcium/calmodulin dependent protein kinase II gamma)
- CAP2 (cyclase associated actin cytoskeleton regulatory protein 2)
- CARMIL1 (capping protein regulator and myosin 1 linker 1)
- CD164 (CD164 molecule)
- CDKN2D (cyclin dependent kinase inhibitor 2D)
- CLINT1 (clathrin interactor 1)
- CMAS (cytidine monophosphate N-acetylneuraminic acid synthetase)
- COX7A2 (cytochrome c oxidase subunit 7A2)
- CTSD (cathepsin D)
- CYP3A7 (cytochrome P450 family 3 subfamily A member 7)
- DTX2 (deltex E3 ubiquitin ligase 2)
- EED (embryonic ectoderm development)
- EPHB1 (EPH receptor B1)
- FAM149B1 (family with sequence similarity 149 member B1)
- FDFT1 (farnesyl-diphosphate farnesyltransferase 1)
- FGF14 (fibroblast growth factor 14)
- GYS1 (glycogen synthase 1)
- HOXD10 (homeobox D10)
- HSPG2 (heparan sulfate proteoglycan 2)
- IGHM (immunoglobulin heavy constant mu)
- IL27RA (interleukin 27 receptor subunit alpha)
- IL6ST (interleukin 6 cytokine family signal transducer)
- IPO9 (importin 9)
- KCNA6 (potassium voltage-gated channel subfamily A member 6)
- KIF5C (kinesin family member 5C)
- LAMP2 (lysosome associated membrane protein 2)
- LINC00339 (long independently transcribed non-coding RNA 339)
- MACROH2A2 (macroH2A.2 histone)
- NALF2 (NALCN channel auxiliary factor 2)
- NR3C1 (nuclear receptor subfamily 3 group C member 1)
- OLFML2B (olfactomedin like 2B)
- PIGF (phosphatidylinositol glycan anchor biosynthesis class F)
- PIGH (phosphatidylinositol glycan anchor biosynthesis class H)
- PPP1R14B (protein phosphatase 1 regulatory inhibitor subunit 14B)
- PPP2R5A (protein phosphatase 2 regulatory subunit B'alpha)
- PROS1 (protein S)
- PRPF18 (pre-mRNA processing factor 18)
- QTGAL (queuosine-tRNA galactosyltransferase)
- RAC2 (Rac family small GTPase 2)
- RECK (reversion inducing cysteine rich protein with kazal motifs)
- SH3BP5 (SH3 domain binding protein 5)
- SLC26A1 (solute carrier family 26 member 1)
- SNHG20 (small nucleolar RNA host gene 20)
- SULT1E1 (sulfotransferase family 1E member 1)
- SYNRG (synergin gamma)
- TGFB2 (transforming growth factor beta 2)
- TGFBR2 (transforming growth factor beta receptor 2)
- TM2D3 (TM2 domain containing 3)
- TMEM97 (transmembrane protein 97)
- TMT1A (thiol methyltransferase 1A)
- TP53BP2 (tumor protein p53 binding protein 2)
- TRPM3 (transient receptor potential cation channel subfamily M member 3)
- TSPAN4 (tetraspanin 4)
- UTP25 (UTP25 small subunit processome component)
- XBP1 (X-box binding protein 1)
- ZNF512B (zinc finger protein 512B)
